Organism: Homo sapiens
Source: Enrichr library LINCS L1000 Chem Pert
Set type: genes differentially expressed after treatment with a drug or compound
Resource: https://clue.io/

Up-regulated or higher (73):
- AIMP2 (aminoacyl tRNA synthetase complex interacting multifunctional protein 2)
- IKZF1 (IKAROS family zinc finger 1)
- CCDC144A (coiled-coil domain containing 144A)
- MIF (macrophage migration inhibitory factor)
- AKAP13 (A-kinase anchoring protein 13)
- APOF (apolipoprotein F)
- ATXN7L1 (ataxin 7 like 1)
- GPRASP3 (G protein-coupled receptor associated sorting protein family member 3)
- AKT3 (AKT serine/threonine kinase 3)
- XPNPEP1 (X-prolyl aminopeptidase 1)
- MMP2 (matrix metallopeptidase 2)
- NRG1 (neuregulin 1)
- NISCH (nischarin)
- TAFAZZIN (tafazzin, phospholipid-lysophospholipid transacylase)
- CCND1 (cyclin D1)
- DDX3X (DEAD-box helicase 3 X-linked)
- TRIB3 (tribbles pseudokinase 3)
- KAT7 (lysine acetyltransferase 7)
- PPP2R5D (protein phosphatase 2 regulatory subunit B'delta)
- TAX1BP1 (Tax1 binding protein 1)
- PDE4DIP (phosphodiesterase 4D interacting protein)
- GABRP (gamma-aminobutyric acid type A receptor subunit pi)
- MAP4K5 (mitogen-activated protein kinase kinase kinase kinase 5)
- KLHL9 (kelch like family member 9)
- RNF167 (ring finger protein 167)
- GABBR2 (gamma-aminobutyric acid type B receptor subunit 2)
- IL16 (interleukin 16)
- CBX3 (chromobox 3)
- ATP6V0C (ATPase H+ transporting V0 subunit c)
- PRY (PTPN13 like Y-linked)
- FERMT2 (FERM domain containing kindlin 2)
- ZXDC (ZXD family zinc finger C)
- CENPN (centromere protein N)
- LYPLA1 (lysophospholipase 1)
- CPD (carboxypeptidase D)
- INO80B (INO80 complex subunit B)
- CLCNKB (chloride voltage-gated channel Kb)
- MROH9 (maestro heat like repeat family member 9)
- BAZ2A (bromodomain adjacent to zinc finger domain 2A)
- NPRL3 (NPR3 like, GATOR1 complex subunit)
- HEXIM1 (HEXIM P-TEFb complex subunit 1)
- BEST2 (bestrophin 2)
- ERVMER34-1 (endogenous retrovirus group MER34 member 1, envelope)
- ABCA1 (ATP binding cassette subfamily A member 1)
- BMP7 (bone morphogenetic protein 7)
- PRKCH (protein kinase C eta)
- DUSP7 (dual specificity phosphatase 7)
- MVB12B (multivesicular body subunit 12B)
- MPP3 (MAGUK p55 scaffold protein 3)
- MTF2 (metal response element binding transcription factor 2)
- ADRA1A (adrenoceptor alpha 1A)
- ZXDB (zinc finger X-linked duplicated B)
- FKBP1A (FKBP prolyl isomerase 1A)
- NPM1 (nucleophosmin 1)
- CRYGB (crystallin gamma B)
- KHDRBS3 (KH RNA binding domain containing, signal transduction associated 3)
- PSMD10 (proteasome 26S subunit, non-ATPase 10)
- NUDT9 (nudix hydrolase 9)
- OSBPL7 (oxysterol binding protein like 7)
- PRSS23 (serine protease 23)
- INPP5B (inositol polyphosphate-5-phosphatase B)
- CEP76 (centrosomal protein 76)
- SMARCC1 (SWI/SNF related BAF chromatin remodeling complex subunit C1)
- DOCK9 (dedicator of cytokinesis 9)
- ASMTL (acetylserotonin O-methyltransferase like)
- SNX11 (sorting nexin 11)
- GNRHR (gonadotropin releasing hormone receptor)
- KCNK7 (potassium two pore domain channel subfamily K member 7)
- MACF1 (microtubule actin crosslinking factor 1)
- CNPY3 (canopy FGF signaling regulator 3)
- SPICE1 (spindle and centriole associated protein 1)
- H3C8 (H3 clustered histone 8)
- PTMA (prothymosin alpha)

Down-regulated or lower (56):
PTPRJ, BMP7, ATP2B3, EHMT1, FUBP1, ARHGEF18, DNAJC4, RRN3, H4C6, AFF1, CSTF1, C6orf62, NQO2, B9D2, EN1, PRKACA, CEP135, OR10J1, RALGDS, NAXD, ADSS2, PPWD1, BMAL1, APOOL, UFM1,
BAIAP2, DPYD, BCAT2, CPNE3, WASF3, PLEKHJ1, ARHGAP33, GFAP, ATXN2L, GMDS, LILRB3, GNA15, CYB5B, DPY19L2P2, CCL5, NUS1P3, NIBAN1, POLB, EPHA7, CHL1, ADRB3, BPESC1, TOR1A, LOC644450, CASP2,
DPT, RPS6, NFX1, NTRK2, VIPAS39, ANO10

Set: CPC002 VCAP 24H-flufenamic acid-10.0
